CPC013 VCAP 6H-BRD-K33164466-10.0
Homo sapiens, Enrichr library LINCS L1000 Chem Pert

Set type: genes differentially expressed after treatment with a drug or compound
Resource: https://clue.io/

Up-regulated or higher (19):
- ADAR (adenosine deaminase RNA specific)
- ADGRB1 (adhesion G protein-coupled receptor B1)
- APOC1 (apolipoprotein C1)
- ARMH3 (armadillo like helical domain containing 3)
- BAHD1 (bromo adjacent homology domain containing 1)
- BTG3 (BTG anti-proliferation factor 3)
- CACNB2 (calcium voltage-gated channel auxiliary subunit beta 2)
- CCL5 (C-C motif chemokine ligand 5)
- CLCNKB (chloride voltage-gated channel Kb)
- CXCR1 (C-X-C motif chemokine receptor 1)
- DENND3 (DENN domain containing 3)
- DENR (density regulated re-initiation and release factor)
- FN1 (fibronectin 1)
- H4C4 (H4 clustered histone 4)
- NOTCH1 (notch receptor 1)
- PPP2R5D (protein phosphatase 2 regulatory subunit B'delta)
- SPAG1 (sperm associated antigen 1)
- SPAG4 (sperm associated antigen 4)
- TMCO1 (transmembrane and coiled-coil domains 1)

Down-regulated or lower (14):
OR2W1, MVB12B, HSPA13, ADIPOR2, EZH2, OGT, ZWINT, L1CAM, CGRRF1, ITSN1, NENF, BTD, GRM4, KIF15
